CPC006 HCT116 6H-16-hydroxytriptolide-0.08
Homo sapiens, Enrichr library LINCS L1000 Chem Pert

Set type: genes differentially expressed after treatment with a drug or compound
Resource: https://clue.io/

Up-regulated or higher (69):
ABCC1, ACKR4, ADCY9, ADD3, ADRB3, ALPL, APOA1, ARFRP1, ATAD2, ATP6V0E1, ATXN1, B9D2, BAX, BBIP1, BCL6, BLTP1, BRAP, CASP1, CD164, CFAP298, CGA, CLCNKB, COX7A2, COX7B, CTDSP2,
CYP2E1, DPT, GPRASP3, GYG2, HAX1, HTR3A, IDH2, IDH3A, IER3IP1, IFT81, IL27RA, IQCH, ITSN1, KCNH6, KIF5C, KLK13, KPNA2, LILRB3, MFNG, NR2F6, NR3C1, NR3C2, NTRK3, OLFML2B, P2RY14,
P2RY2, P4HA2, PHC1, PNLIPRP2, POLD4, PPIB, PPID, PRPF18, RARB, RASGRF1, RBCK1, RETREG2, RMC1, TBC1D4, TIMM22, TMEM156, ZFAND5, ZNF83, ZWINT

Down-regulated or lower (134):
AASS, ABCC6, ABCF1, ACAA2, ACOX3, AKR1B1, ALX3, AMDHD2, AP3S2, AQP1, ARHGAP25, ARHGAP28, ARL3, ARSL, ATP2C1, AURKA, BAHCC1, BIN1, BNC2, BSPRY, C2orf68, C3, C5, CA4, CARMIL1,
CASP3, CCR9, CDH3, CENPC, CHIC2, CLCA2, CLK4, COL6A1, CORO1A, CTF1, CTRL, CUL4B, CYLD, CYP27B1, CYP4A11, DAXX, DBI, DDR2, DDX4, DICER1, DMAC2L, DNAJB4, DSG2, EDA2R, EED,
EGFR, ELAC2, EML3, EPHB1, ERC2, FAM149B1, FBXL12, FFAR3, FKBP4, FNBP1, FRZB, FUT3, GABRR2, GALNT2, GTSE1, HDAC6, HEMK1, HFE, HINT1, IPO13, JADE2, JPT2, KAT6A, KLF9, KLHL21,
LAGE3, LHX1, LINC01565, LIPA, MYL9, NNT, NPEPL1, NQO2, OXA1L, PCBD1, PHKA1, PKLR, PLP1, PLS3, PLSCR2, PLSCR4, PLXDC1, PLXNA1, PODXL, PPP1R14B, PPP2R5B, PRR15L, PRX, PSMD2, REEP4,
REEP5, RFPL2, RFX1, RGS5, RIMS2, RNASEH2A, RNH1, RPA1, RPL18, RREB1, RUVBL1, SERPINB13, SH3BP5, SIKE1, SLC22A1, SLC29A1, SLC30A3, SLC38A6, SLC38A7, SLC3A2, SMNDC1, SOD2, SOX11, SPINK2, SPN,
SPPL2B, SRC, SSTR3, ST6GAL1, STAT5B, SYNGR3, TCERG1, TMCO1, ZNF586
